Silenced gene: ZNF423
Species: Homo sapiens
Database: CM4AI KOLF21J CRISPRi Gene Perturbation Atlas, Harmonizome

Up-regulated genes (302):
ABCC12, ACTL10, ADAM2, ADAM20, ADGRD1, ADGRF5, ADRB2, ADTRP, AGAP2, AGPAT5, AKR7L, AMER3, ANGPT1, ANK3, APLNR, APOBEC3C, APOOL, ARHGDIB, ARL13A, ASB15, ASS1, ASTN1, ATG3, ATP5PD, ATXN1,
AVP, B3GALT2, B3GNT8, BFSP2, BIN2, BIRC3, BIRC7, BMP2, C11orf87, C1QL2, C2orf78, C4orf50, C8orf89, CA5A, CACNA2D1, CALCA, CATSPERQ, CATSPERT, CCDC102B, CCDC170, CCM2, CCNJL, CD1D, CDK19, CEACAM20,
CELA2A, CERT1, CFAP107, CFAP157, CFAP161, CFAP276, CHODL, CHRD, CHRM4, CIAO2A, CLEC4D, CLMB, CLU, CLXN, CMTM6, CNOT4, COL13A1, COL1A1, COL6A1, CPA2, CRABP1, CRLF1, CST4, CSTF1, CTBP2,
CTDSPL, CUZD1, CXCL13, CYS1, DDB2, DDX4, DENND2D, DIAPH3, DOC2B, DRD2, DRD5, DYNLRB2, EDN2, EFNA5, EML5, ENO2, ETV3L, F5, FAHD2B, FANK1, FBXO45, FMOD, FNDC1, FOXA2, FOXD4L5,
FUT8, FZD1, GALNT9, GALP, GCGR, GCNT1, GDPD4, GJB6, GOLGA7B, GON4L, GPR61, GPRC5A, GRIK4, GRM4, GSTK1, GYPB, H2BC12, HBA1, HCLS1, HCN2, HERC2, HLX, HMGCLL1, HOMEZ, HPS4,
IARS2, ICAM2, IDO2, IFITM1, IL15, IL17B, IL26, IL27, INPP4A, INSR, INTS9, IRF5, ITPKA, KCNB2, KCNE4, KCNJ16, KCNN3, KCNQ3, KCNT1, KISS1, KLF10, KLHL34, LAMB2, LARP7, LEFTY2,
LEP, LILRB5, LIME1, LMNTD1, LMO7, LNPEP, LONRF2, LPCAT1, MAB21L3, MAP3K5, MCOLN3, MCTP1, MDFI, MIA, MISP3, MKRN3, MMP9, MPV17L2, MS4A5, MSANTD5, MT2A, NAV3, NCKAP1L, NENF, NF2,
NIPAL4, NMBR, NRARP, NUDT18, NUP98, NUTM2F, ODAD2, ODF1, OR2T8, OR9K2, OTOF, OTOS, OXGR1, P2RX2, P2RY12, PAM, PAX2, PCIF1, PFKFB1, PGAP3, PIWIL1, PLB1, PLCZ1, PLIN1, PNLIPRP1,
PNMA6E, POLH, POLR2D, POU2AF2, PPP1R1B, PPP4R4, PRKAG3, PRR29, PRRX1, PRSS8, PTPRA, PTPRS, QKI, RALGPS2, RANBP3L, RASGRF1, RASGRF2, RBBP8NL, RBPMS, RCOR1, RECQL5, RHOXF2, RNF148, RNF224, ROPN1L,
RPAP2, RRAD, RSPO3, RTL5, SAMD12, SAMD4A, SFRP1, SHISA8, SLC17A2, SLC18A1, SLC1A1, SLC22A13, SLC22A25, SLC22A6, SLC26A1, SLC28A3, SLC6A13, SLC6A20, SLC9A6, SLC9C1, SMIM18, SMIM22, SMPD1, SORCS3, SPACA7,
SPDYE4, SPINK13, SRA1, SREBF1, ST6GALNAC5, SYNGR2, SYT15, TAL2, TAS2R19, TBC1D19, TCF24, TERB1, TEX101, TGFB1, TGM3, TKTL1, TLE6, TMEM225B, TMEM245, TMEM40, TMEM86B, TMPRSS2, TMPRSS3, TMPRSS7, TMSB10,
TNFRSF14, TNFSF13, TNNI2, TRAPPC9, TREM1, TRIM63, TRPC3, TRPC7, TRPM5, TSSK3, TTC17, TUBB3, TYW5, UBA7, UBE2Z, UBQLNL, WFDC6, ZBED3, ZBTB46, ZC3H12D, ZCCHC10, ZER1, ZHX3, ZIC2, ZIK1,
ZNF467, ZNF705D
